Organism: Homo sapiens
Source: Harmonizome dataset Tahoe Therapeutics Tahoe 100M Perturbation Atlas
Set type: drug perturbation
Association: gene-drug perturbation associations by differential expression of gene following drug perturbation
Measurement: gene expression by RNA-seq

Increased expression (100):
- ZFAND3 (zinc finger AN1-type containing 3)
- RPL3 (ribosomal protein L3)
- NPM1 (nucleophosmin 1)
- HDAC9 (histone deacetylase 9)
- CCNL1 (cyclin L1)
- SRRM2 (serine/arginine repetitive matrix 2)
- PCBP2 (poly(rC) binding protein 2)
- EEF2 (eukaryotic translation elongation factor 2)
- SAMD4A (sterile alpha motif domain containing 4A)
- RTN4 (reticulon 4)
- PPP3CA (protein phosphatase 3 catalytic subunit alpha)
- NUP58 (nucleoporin 58)
- HSPA9 (heat shock protein family A (Hsp70) member 9)
- DNAJC5 (DnaJ heat shock protein family (Hsp40) member C5)
- ITGB1 (integrin subunit beta 1)
- ENOX1 (ecto-NOX disulfide-thiol exchanger 1)
- ANKRD11 (ankyrin repeat domain 11)
- UBC (ubiquitin C)
- RPLP2 (ribosomal protein lateral stalk subunit P2)
- ANP32B (acidic nuclear phosphoprotein 32 family member B)
- RPL21 (ribosomal protein L21)
- RPL23 (ribosomal protein L23)
- SESN2 (sestrin 2)
- EIF5 (eukaryotic translation initiation factor 5)
- RPS12 (ribosomal protein S12)
- PNN (pinin, desmosome associated protein)
- VMP1 (vacuole membrane protein 1)
- ANK2 (ankyrin 2)
- ZNF292 (zinc finger protein 292)
- RPS6 (ribosomal protein S6)
- SFPQ (splicing factor proline and glutamine rich)
- WDR43 (WD repeat domain 43)
- EIF3A (eukaryotic translation initiation factor 3 subunit A)
- PPP1R15A (protein phosphatase 1 regulatory subunit 15A)
- SREK1 (splicing regulatory glutamic acid and lysine rich protein 1)
- MDM2 (MDM2 proto-oncogene)
- CTNNB1 (catenin beta 1)
- PLK2 (polo like kinase 2)
- TUBA1B (tubulin alpha 1b)
- LUC7L3 (LUC7 like 3 pre-mRNA splicing factor)
- NCKAP1 (NCK associated protein 1)
- MEF2A (myocyte enhancer factor 2A)
- ASCC3 (activating signal cointegrator 1 complex subunit 3)
- JMJD1C (jumonji domain containing 1C)
- HDGF (heparin binding growth factor)
- TRA2B (transformer 2 beta homolog)
- PRRC2C (proline rich coiled-coil 2C)
- BRD2 (bromodomain containing 2)
- BCLAF1 (BCL2 associated transcription factor 1)
- TUBB4B (tubulin beta 4B class IVb)
- KMT2E (lysine methyltransferase 2E (inactive))
- PDE4D (phosphodiesterase 4D)
- YAP1 (Yes1 associated transcriptional regulator)
- ARGLU1 (arginine and glutamate rich 1)
- VEGFA (vascular endothelial growth factor A)
- MARS1 (methionyl-tRNA synthetase 1)
- HSP90AB1 (heat shock protein 90 alpha family class B member 1)
- KDM6A (lysine demethylase 6A)
- RPS3A (ribosomal protein S3A)
- ERRFI1 (ERBB receptor feedback inhibitor 1)
- RBMS2 (RNA binding motif single stranded interacting protein 2)
- DIAPH3 (diaphanous related formin 3)
- PSMD14 (proteasome 26S subunit, non-ATPase 14)
- CASC3 (CASC3 exon junction complex subunit)
- PPP2R2A (protein phosphatase 2 regulatory subunit Balpha)
- NFE2L1 (NFE2 like bZIP transcription factor 1)
- FAM168A (family with sequence similarity 168 member A)
- RPS2 (ribosomal protein S2)
- TXNRD1 (thioredoxin reductase 1)
- ITSN1 (intersectin 1)
- HNRNPDL (heterogeneous nuclear ribonucleoprotein D like)
- TOP2A (DNA topoisomerase II alpha)
- RPS3 (ribosomal protein S3)
- QKI (QKI, KH domain containing RNA binding)
- TNFRSF10B (TNF receptor superfamily member 10b)
- SET (SET nuclear proto-oncogene)
- PSAT1 (phosphoserine aminotransferase 1)
- HNRNPA1 (heterogeneous nuclear ribonucleoprotein A1)
- RPL37A (ribosomal protein L37a)
- CALR (calreticulin)
- HNRNPU (heterogeneous nuclear ribonucleoprotein U)
- SSBP2 (single stranded DNA binding protein 2)
- EZR (ezrin)
- SRSF1 (serine and arginine rich splicing factor 1)
- HNRNPM (heterogeneous nuclear ribonucleoprotein M)
- CSNK1A1 (casein kinase 1 alpha 1)
- HUWE1 (HECT, UBA and WWE domain containing E3 ubiquitin protein ligase 1)
- CRPPA (CDP-L-ribitol pyrophosphorylase A)
- TPM3 (tropomyosin 3)
- MAP4K4 (mitogen-activated protein kinase kinase kinase kinase 4)
- CSF1 (colony stimulating factor 1)
- KPNA4 (karyopherin subunit alpha 4)
- HNRNPH3 (heterogeneous nuclear ribonucleoprotein H3)
- YTHDC1 (YTH N6-methyladenosine RNA binding protein C1)
- PDGFC (platelet derived growth factor C)
- APLP2 (amyloid beta precursor like protein 2)
- PAPOLA (poly(A) polymerase alpha)
- SRSF11 (serine and arginine rich splicing factor 11)
- MED13L (mediator complex subunit 13L)
- DAPK3 (death associated protein kinase 3)

Decreased expression (100):
- GAPDH (glyceraldehyde-3-phosphate dehydrogenase)
- SCD (stearoyl-CoA desaturase)
- VCL (vinculin)
- LDHA (lactate dehydrogenase A)
- PKM (pyruvate kinase M1/2)
- AHNAK (AHNAK nucleoprotein)
- MINDY2 (MINDY lysine 48 deubiquitinase 2)
- ERO1A (endoplasmic reticulum oxidoreductase 1 alpha)
- NBEA (neurobeachin)
- ACTG1 (actin gamma 1)
- TJP1 (tight junction protein 1)
- PTMA (prothymosin alpha)
- LOC112694756 (uncharaterized LOC112694756)
- CCND1 (cyclin D1)
- ADAM10 (ADAM metallopeptidase domain 10)
- TPT1 (tumor protein, translationally-controlled 1)
- DLG1 (discs large MAGUK scaffold protein 1)
- RBMS3 (RNA binding motif single stranded interacting protein 3)
- HSPA5 (heat shock protein family A (Hsp70) member 5)
- ARL4C (ARF like GTPase 4C)
- FOXP1 (forkhead box P1)
- EFNA5 (ephrin A5)
- SERPINB1 (serpin family B member 1)
- GCNT1 (glucosaminyl (N-acetyl) transferase 1)
- TMSB4X (thymosin beta 4 X-linked)
- PGK1 (phosphoglycerate kinase 1)
- NFIA (nuclear factor I A)
- RPL35A (ribosomal protein L35a)
- IMMP2L (inner mitochondrial membrane peptidase subunit 2)
- TMEM65 (transmembrane protein 65)
- NFE2L2 (NFE2 like bZIP transcription factor 2)
- NPAS2 (neuronal PAS domain protein 2)
- S100A6 (S100 calcium binding protein A6)
- HDLBP (high density lipoprotein binding protein)
- PYGB (glycogen phosphorylase B)
- BMP10 (bone morphogenetic protein 10)
- CACNB4 (calcium voltage-gated channel auxiliary subunit beta 4)
- S100A4 (S100 calcium binding protein A4)
- GLI2 (GLI family zinc finger 2)
- CD47 (CD47 molecule)
- EIF4A2 (eukaryotic translation initiation factor 4A2)
- RPLP1 (ribosomal protein lateral stalk subunit P1)
- ZBTB20 (zinc finger and BTB domain containing 20)
- AGAP1 (ArfGAP with GTPase domain, ankyrin repeat and PH domain 1)
- NF1 (neurofibromin 1)
- SQSTM1 (sequestosome 1)
- HSPD1 (heat shock protein family D (Hsp60) member 1)
- EGFR (epidermal growth factor receptor)
- CAMTA1 (calmodulin binding transcription activator 1)
- SOX6 (SRY-box transcription factor 6)
- DDX17 (DEAD-box helicase 17)
- CYB5B (cytochrome b5 type B)
- KHDRBS1 (KH RNA binding domain containing, signal transduction associated 1)
- ENOSF1 (enolase superfamily member 1)
- TTC3 (tetratricopeptide repeat domain 3)
- GNAS (GNAS complex locus)
- MAP3K2 (mitogen-activated protein kinase kinase kinase 2)
- FLNB (filamin B)
- PRDX2 (peroxiredoxin 2)
- ZMYND8 (zinc finger MYND-type containing 8)
- PRELID2 (PRELI domain containing 2)
- SMYD3 (SET and MYND domain containing 3)
- BMP2K (BMP2 inducible kinase)
- CPED1 (cadherin like and PC-esterase domain containing 1)
- FHIT (fragile histidine triad diadenosine triphosphatase)
- RHOA (ras homolog family member A)
- PRUNE2 (prune homolog 2 with BCH domain)
- RPLP0 (ribosomal protein lateral stalk subunit P0)
- ARFGEF2 (ARF guanine nucleotide exchange factor 2)
- SPRY4 (sprouty RTK signaling antagonist 4)
- ALDH3A2 (aldehyde dehydrogenase 3 family member A2)
- PJA2 (praja ring finger ubiquitin ligase 2)
- MYO5C (myosin VC)
- CCDC68 (coiled-coil domain containing 68)
- AHI1 (Abelson helper integration site 1)
- ZNF608 (zinc finger protein 608)
- VDAC1 (voltage dependent anion channel 1)
- TGFBR3 (transforming growth factor beta receptor 3)
- CAMK1D (calcium/calmodulin dependent protein kinase ID)
- RRBP1 (ribosome binding protein 1)
- TBC1D22A (TBC1 domain family member 22A)
- ALDOC (aldolase, fructose-bisphosphate C)
- FKBP10 (FKBP prolyl isomerase 10)
- MYO5A (myosin VA)
- TAS2R14 (taste 2 receptor member 14)
- LMAN1 (lectin, mannose binding 1)
- ENO1 (enolase 1)
- RPS24 (ribosomal protein S24)
- S100A10 (S100 calcium binding protein A10)
- MON2 (MON2 regulator of endosome-to-Golgi trafficking)
- METTL15 (methyltransferase 15, mitochondrial 12S rRNA N4-cytidine)
- RPL34 (ribosomal protein L34)
- SERPINB6 (serpin family B member 6)
- NBAS (NBAS subunit of NRZ tethering complex)
- ARHGEF10 (Rho guanine nucleotide exchange factor 10)
- SHC1 (SHC adaptor protein 1)
- DGKH (diacylglycerol kinase eta)
- GNPDA1 (glucosamine-6-phosphate deaminase 1)
- IGF1R (insulin like growth factor 1 receptor)
- NQO1 (NAD(P)H quinone dehydrogenase 1)

Gene list: Docetaxel (Trihydrate)_SNU-1
Docetaxel (Trihydrate) perturbation in SNU-1 cell line (Tahoe Therapeutics)
